Organism: Homo sapiens
Source: ChEA3 benchmark signatures
Content: genes that go up after a single transcription factor is knocked out, knocked down or overexpressed (GEO study)

Genes (359):
HUWE1, CHPF, THBS3, MLEC, TAPBP, COLGALT1, PPIB, ENDOD1, MFAP2, TM7SF2, ERAP2, RNF150, PCOLCE, CD99, CANX, HSP90B1, EDEM3, COL18A1, GPR107, TMED2, DUSP4, CTSD, SGCB, MANF, CXCL10,
SEC61A1, RTN1, VIM, LSS, SLC39A6, ORAI2, GPAA1, TIMP2, LIFR, TNIK, CKB, SFRP1, CRELD2, GPC1, ROBO1, PTPRS, CDH2, COL6A2, TBX2, B2M, PTGFRN, LAMC1, UBC, FBN1, G6PC3,
VASN, TUBA1A, ARHGEF17, CD24, IQGAP1, OLFML3, RNASEK, NOMO1, CRTAP, MAN1A1, MFAP4, KDELR1, TGFB1, IL6ST, CMTM6, CACNA2D1, FSTL3, SYNPO2, GNS, G6PD, CLCN3, APP, IL6, APMAP, TMBIM6,
VEGFC, COL5A1, DAG1, RGS5, LTBP1, HSPA5, GLMP, COL11A1, C1QTNF6, SESN3, RGS4, SARAF, B4GALT5, EHBP1L1, CORIN, NELL2, OS9, LAMP1, LRP10, CNTNAP2, MCFD2, PLTP, RPN2, EXTL3, MTRNR2L8,
IL13RA2, TMEM132A, PTPRD, FSTL1, APH1A, NEO1, SLC18A3, LAMA5, ELOVL5, P4HB, GALNT2, TUBB3, PBXIP1, ECE1, HYOU1, KCNAB1, HOMER2, GAA, SEMA5A, ARL6IP1, TPP1, MBOAT7, NFIB, MAN1B1, THBS2,
ALCAM, ASAH1, EMILIN1, PDIA3, PPIC, IGSF8, S100A10, RPN1, KIDINS220, PAPPA, HEG1, GBA1, B3GAT3, POMGNT1, SERPINI1, BCAP31, ERGIC3, RRBP1, SDC3, SDF4, NES, PLAT, IBTK, LSAMP, IGF2R,
FAT1, DST, DBN1, ADAM9, ATP13A3, SELENON, HLA-C, JAG1, FRAS1, MT-ATP8, NCSTN, ERP29, SLC5A7, CALR, TGOLN2, ERGIC1, HTRA1, LUM, SVIL, ITGAV, EDIL3, M6PR, S1PR3, SERINC1, PRSS12,
NOMO3, NOTCH2, DKK3, SSR2, DPYSL3, LGR5, HS2ST1, LDLR, PLOD3, SCAMP3, CD109, SYT1, SLC4A2, MDK, HEXB, SLC44A2, LAPTM4A, FLNA, TRIB2, NFE2L1, PLOD1, CD276, SV2A, BMP1, CLPTM1L,
GANAB, MAN2A1, ABHD2, PLEC, SCARB2, KANK2, STRA6, ARL6IP5, FGF5, XYLT1, ANK3, STT3A, BSG, SCG2, NUCB1, CALU, AHNAK, TMED10, PTPRN, TENM4, ITGB1, ADGRL2, HMGCR, SSH2, PGAP6,
SLC38A10, GNAI2, TMX4, EDEM1, CLIC1, ATP1A1, TMED4, AGRN, SLIT3, UGGT1, MBTPS1, DDR1, SLC35B2, ESYT1, STT3B, PCYOX1, IGFBP5, METAP1, MT-ND5, EFEMP2, SLC25A21, GPR161, TMTC2, DNAJC10, THY1,
SPRY2, KCNH2, CTSC, TSPAN3, ITGA2, LRP1B, MEGF8, PXMP2, TPBG, CNTNAP1, MCAM, LMAN2, CDC42EP3, PTTG1IP, SPARC, FADS2, STMN2, SEMA3A, VGF, ATP2A2, GLG1, COL4A5, SERPINH1, EPHB2, EPHB4,
ANTXR1, CPXM1, ATP8A1, CDH11, MTRNR2L1, LAMB1, BSCL2, CLTC, SCARF2, LRP4, MGAT4C, FADS1, IGFBP4, TUBB2B, XPR1, PHOX2A, PDIA6, MTRNR2L12, LRRC17, PDIA4, ITM2B, KCTD12, COL6A1, SEMA3C, COL3A1,
MT-CYB, FSCN1, ADAMTS3, DYNC1H1, PTN, CD81, PDGFRA, UNC5C, LTBP3, SCN9A, ADAM28, SUMF2, DCBLD1, CLU, COL4A6, SHISA5, ATP6AP1, AHNAK2, TTYH3, CLSTN1, CD63, TM9SF2, NID1, LGALS3BP, MRC2,
NOTCH3, MT-ND6, HAS2, PIGT, CKAP4, PLXNA2, FLNC, ABCC3, EGFR, CERS2, SMPD1, HYAL2, TENT5A, ADAM15, TMEM59, PLD3, MAGED1, PCDHGC3, TCAF1, PRKCA, UNC5B, GRN, ANO6, SPTBN1, WLS,
CTSA, DDOST, LAMP5, VCAN, JAM3, FAM234A, CD151, DNAJB11, PXDN

Experiment: FOXP2 OE SHSY5Y HUMAN GSE100291 RNASEQ UP
